# CPC019 HA1E 6H-BRD-K94127894-10.0

Organism: Homo sapiens
Source: Enrichr library LINCS L1000 Chem Pert
Set type: genes differentially expressed after treatment with a drug or compound
Resource: https://clue.io/

Up-regulated or higher (41):
ACHE, APOBEC3G, APOE, ARPC2, AURKA, B9D2, BLOC1S1, BMAL1, BTF3P11, BZW1, CAPN1, CCL5, CCNB1, CNDP2, COMT, CRELD2, DDX19A, DEXI, EHD1, ERG, HAX1, HESX1, HMBS, HTRA1, INF2,
ING1, ITGA2B, KRT12, LDAH, NMT1, NR0B1, NR0B2, NR3C1, PPID, PRPF4, RAD50, TAF1A, TGFB2, TMEM267, WWC2, ZNF132

Down-regulated or lower (45):
AOAH CDK7 CLEC7A CPOX CRTC3 DKK3 GOSR2 ILK MFNG NALF2 NPEPL1 PKLR PLSCR2 PLXDC1 POLR1HASP PPP1R14B PRX RAB11FIP2 REEP4 RNH1 RPA1 RREB1 SERPINA6 SERPINB13 SIKE1
SLC29A1 SPINK2 SRC SSTR3 TRPM3 WNT7A WSB2 ZNF783 ZNF787 ZNF79 ZNF839 ZNHIT1 ZNHIT2 ZNHIT3 ZNHIT6 ZP2 ZPBP ZRSR2 ZSCAN12 ZYX
